BRD-K12184916_NVP-BEZ235_A549_24_h_1.11_um
Homo sapiens, Harmonizome dataset LINCS L1000 CMAP Signatures of Differentially Expressed Genes for Small Molecules

Set type: small molecule perturbation
Association: gene-small molecule associations by differential expression of gene following small molecule perturbation
Measurement: gene expression by L1000 assay

Increased expression (129):
- 1060P11.3
- ABCC3 (ATP binding cassette subfamily C member 3)
- ABCG1 (ATP binding cassette subfamily G member 1)
- AHNAK (AHNAK nucleoprotein)
- AKT3 (AKT serine/threonine kinase 3)
- AMDHD2 (amidohydrolase domain containing 2)
- AMIGO2 (adhesion molecule with Ig like domain 2)
- ANXA3 (annexin A3)
- ANXA4 (annexin A4)
- AOX1 (aldehyde oxidase 1)
- APOD (apolipoprotein D)
- ARMCX1 (armadillo repeat containing X-linked 1)
- ASAH1 (N-acylsphingosine amidohydrolase 1)
- ASAP2 (ArfGAP with SH3 domain, ankyrin repeat and PH domain 2)
- ASMTL (acetylserotonin O-methyltransferase like)
- ATP9A (ATPase phospholipid transporting 9A)
- BMERB1 (bMERB domain containing 1)
- BTF3 (basic transcription factor 3)
- CAMK2N1 (calcium/calmodulin dependent protein kinase II inhibitor 1)
- CAMLG (calcium modulating ligand)
- CCNB1IP1 (cyclin B1 interacting protein 1)
- CCNG2 (cyclin G2)
- CD44 (CD44 molecule (IN blood group))
- CD55 (CD55 molecule (Cromer blood group))
- CDKN1C (cyclin dependent kinase inhibitor 1C)
- CIRBP (cold inducible RNA binding protein)
- CSNK2A2 (casein kinase 2 alpha 2)
- CTSB (cathepsin B)
- CTSD (cathepsin D)
- DCLK1 (doublecortin like kinase 1)
- DNAJB2 (DnaJ heat shock protein family (Hsp40) member B2)
- DOCK9 (dedicator of cytokinesis 9)
- DUSP4 (dual specificity phosphatase 4)
- EGR1 (early growth response 1)
- EGR2 (early growth response 2)
- EGR3 (early growth response 3)
- EIF3E (eukaryotic translation initiation factor 3 subunit E)
- EIF4B (eukaryotic translation initiation factor 4B)
- ELOVL4 (ELOVL fatty acid elongase 4)
- EPAS1 (endothelial PAS domain protein 1)
- ETHE1 (ETHE1 persulfide dioxygenase)
- F2RL1 (F2R like trypsin receptor 1)
- FAM50A (family with sequence similarity 50 member A)
- FLRT2 (fibronectin leucine rich transmembrane protein 2)
- FOSB (FosB proto-oncogene, AP-1 transcription factor subunit)
- GALC (galactosylceramidase)
- GOLGA8A (golgin A8 family member A)
- GOLGA8B (golgin A8 family member B)
- GOLGA8H (golgin A8 family member H)
- GPR137B (G protein-coupled receptor 137B)
- GSE1 (Gse1 coiled-coil protein)
- H2AC25 (H2A clustered histone 25)
- H2AC6 (H2A clustered histone 6)
- HEBP1 (heme binding protein 1)
- HSD17B11 (hydroxysteroid 17-beta dehydrogenase 11)
- IDS (iduronate 2-sulfatase)
- IGBP1 (immunoglobulin binding protein 1)
- IGF2R (insulin like growth factor 2 receptor)
- IGFBP6 (insulin like growth factor binding protein 6)
- IMPDH2 (inosine monophosphate dehydrogenase 2)
- IRS1 (insulin receptor substrate 1)
- ITPR3 (inositol 1,4,5-trisphosphate receptor type 3)
- KCNN4 (potassium calcium-activated channel subfamily N member 4)
- KLF6 (KLF transcription factor 6)
- KLHL24 (kelch like family member 24)
- KYNU (kynureninase)
- LAMB3 (laminin subunit beta 3)
- LAMC2 (laminin subunit gamma 2)
- LETMD1 (LETM1 domain containing 1)
- LGALS3 (galectin 3)
- LGALS8 (galectin 8)
- LPIN1 (lipin 1)
- LXN (latexin)
- MAF (MAF bZIP transcription factor)
- MAFF (MAF bZIP transcription factor F)
- MAOA (monoamine oxidase A)
- MAP2K5 (mitogen-activated protein kinase kinase 5)
- MAP7 (microtubule associated protein 7)
- MET (MET proto-oncogene, receptor tyrosine kinase)
- MGLL (monoglyceride lipase)
- MME (membrane metalloendopeptidase)
- MNT (MAX network transcriptional repressor)
- MYOF (myoferlin)
- NBEA (neurobeachin)
- NPC1 (NPC intracellular cholesterol transporter 1)
- NPEPL1 (aminopeptidase like 1)
- NT5E (5'-nucleotidase ecto)
- OPTN (optineurin)
- OSBPL1A (oxysterol binding protein like 1A)
- PAPSS2 (3'-phosphoadenosine 5'-phosphosulfate synthase 2)
- PDGFC (platelet derived growth factor C)
- PGLS (6-phosphogluconolactonase)
- PHYH (phytanoyl-CoA 2-hydroxylase)
- PIK3IP1 (phosphoinositide-3-kinase interacting protein 1)
- PLCB4 (phospholipase C beta 4)
- PNRC1 (proline rich nuclear receptor coactivator 1)
- POLR1D (RNA polymerase I and III subunit D)
- QPCT (glutaminyl-peptide cyclotransferase)
- RAB31 (RAB31, member RAS oncogene family)
- RAB9A (RAB9A, member RAS oncogene family)
- RELB (RELB proto-oncogene, NF-kB subunit)
- RGS10 (regulator of G protein signaling 10)
- RSRP1 (arginine and serine rich protein 1)
- SAMD4A (sterile alpha motif domain containing 4A)
- SEMA3C (semaphorin 3C)
- SERPINE1 (serpin family E member 1)
- SFXN3 (sideroflexin 3)
- SLC16A6 (solute carrier family 16 member 6)
- SLC25A6 (solute carrier family 25 member 6)
- SLC67A1 (solute carrier family 67 member 1)
- SNHG32 (small nucleolar RNA host gene 32)
- SOX4 (SRY-box transcription factor 4)
- SPAG9 (sperm associated antigen 9)
- STX1A (syntaxin 1A)
- SULT1C2 (sulfotransferase family 1C member 2)
- TBCA (tubulin folding cofactor A)
- TCF25 (TCF25 ribosome quality control complex subunit)
- TFF1 (trefoil factor 1)
- TFPI2 (tissue factor pathway inhibitor 2)
- TNIP1 (TNFAIP3 interacting protein 1)
- TPP1 (tripeptidyl peptidase 1)
- TSC22D3 (TSC22 domain family member 3)
- TSPAN4 (tetraspanin 4)
- UBXN1 (UBX domain protein 1)
- VDAC1 (voltage dependent anion channel 1)
- VPS13C (vacuolar protein sorting 13 homolog C)
- VWA8 (von Willebrand factor A domain containing 8)
- YPEL5 (yippee like 5)
- ZNF277 (zinc finger protein 277)

Decreased expression (199):
ACAT2, ADGRL2, AK1, ANP32E, APOBEC3B, ASF1B, ASPM, ATAD2, AURKA, AURKB, BARD1, BCHE, BIRC5, BLM, BRCA1, BUB1, BUB1B, CA2, CCNA2, CCNE2, CCNF, CD24, CDC20, CDC25A, CDC45,
CDC6, CDC7, CDCA3, CDCA8, CDK1, CDK2, CDKN3, CENPA, CENPE, CENPF, CENPN, CENPU, CEP55, CHAF1A, CHEK2, CHORDC1, CHST15, CIT, CKS1B, CNN3, COL1A2, CSRP2, CTSZ, CXCL14, DBF4,
DCXR, DHCR24, DHFR, DLGAP5, DNA2, DNAJA3, DONSON, DSCC1, DTL, E2F8, ECM1, ECT2, EFHD1, EIF4EBP1, EMP2, ESPL1, EXO1, FABP5, FAM111A, FANCG, FANCI, FEN1, FGFR3, FKBP14, FOXM1,
GCLM, GGH, GINS1, GINS2, GINS3, GINS4, GTSE1, H2AX, HAT1, HBB, HELLS, HJURP, HMGB2, HMMR, IGFBP2, IGFBP5, IGKC, IGL, KIF11, KIF14, KIF15, KIF18B, KIF20A, KIF23, KIF4A,
KNTC1, KRT5, LBR, LEF1, LIG1, LMNB1, LRIG1, LTF, MAD2L1, MAL, MCAM, MCM10, MCM3, MCM4, MCM5, MCM6, MELK, MIS18A, MKI67, MYBL1, MYBL2, MYCBP, NCAPD3, NCAPG, NCAPG2,
NCAPH, NDC1, NDC80, NEIL3, NEK2, NEMP1, NES, NUP107, OIP5, ORC6, PBK, PCLAF, PHGDH, PLK1, PLK4, POLA2, POLE2, POLR3K, PPP1R3C, PRC1, PRIM1, PSAT1, PYCR1, RACGAP1, RAD51,
RAD51AP1, RAD54B, RAD54L, RFC2, RFC3, RFC4, RFC5, RGS1, RNASEH2A, RPA3, RRM2, S100A8, S100A9, SDF2L1, SERPINA3, SHCBP1, SKP2, SLPI, SMC2, SMC4, SNRNP25, SPAG5, SPC25, SPDL1, SPRR3,
STIL, STRA13, SUV39H1, TACC3, TIMELESS, TK1, TMEM47, TMPO, TOP2A, TPX2, TRIP13, TROAP, TSPAN13, TTK, TUBG1, TYMS, UBE2C, UNG, USP1, VRK1, WDHD1, XBP1, YKT6, ZWINT
